Organism: Homo sapiens
Source: Enrichr library RNAseq Automatic GEO Signatures Human
Set type: genes differentially expressed between conditions of a GEO RNA-seq study

Up-regulated or higher (250):
BMX, YPEL2, SRGAP3, SESN1, PAGE1, SCNN1G, OPTN, COBL, CSMD1, DIO1, OPRK1, SYBU, ARMH4, CAMK2N1, ARHGEF37, SNRPFP1, LRRC31, DIXDC1, NKX6-2, CCDC83, HADHA, NDP, TCIM, SOX9, COL5A2,
CA12, AAMDC, MID1, GALK2, ELAPOR1, RALB, GCG, KCNU1, IFNGR2, SCUBE2, TP53INP1, PDCD6, TRAK2, TNRC6A, PGM2L1, PLAAT4, HOXC9, ANKRD16, HOXC13, TSC22D3, SYTL2, NUCB2, ATP1B1, LIPH, CFDP1,
NINL, ADA2, HLA-DQB1, KCTD1, ING4, BTG2, SLC17A4, RBMS3, RHOB, SPTLC3, TMSB4X, AMOTL1, INKA2, GUSBP1, PGR, PMS2CL, PLXDC2, GRAMD1C, RNF144B, COL3A1, FAM3B, PIGF, ANXA9, RPL10L, NDUFB4,
TLE1, TGM3, C2CD2, ZFTA, SDAD1P1, PANK1, THRSP, GAS2, ENSAP2, PLA2G2A, SI, MYRIP, TGIF1, EGLN3, HADHB, PLAAT3, HSPA8, CLUL1, DDIT3, PTPRR, DNAJC12, LAPTM4B, ABCG2, CD200, HACL1,
H4C5, EFHC2, SOX4, LRATD1, TNFSF10, ZCCHC24, ODAD3, DUSP1, RFX3, MCC, ZNF24, BLNK, ZIC2, SLC35D2, PACRG, CNGA1, GOLPH3L, C1QTNF6, RGS10, HLA-DRA, PKP4, AC104534.3, FBXO32, IRF2BP2, GALNT10,
SQOR, P4HA2, TSPAN3, CDH12P2, NRBP1, UGT2B10, STK38L, SSBP2, C1orf115, TOX3, PBX1, HBEGF, BAMBI, VGLL4, ARHGEF38, UGT2B15, KCNS3, SERINC3, RIN2, TNFAIP3, ABCA1, C1QTNF3, TRAF3IP2, KRT80, HMGCS2,
GALNT18, RASSF5, GCNA, FAM47E-STBD1, LEPR, CBLN2, PIK3R3, SLC22A10, RIBC1, TXNIP, NEDD9, SDC4, PAK1, BABAM2, SMIM3, SERPINI1, IL32, TNFSF15, PPP1R14BP3, MYB, ACP3, NADK2, MYLK, DDC, DAB1,
UNC13C, GPR137B, AMACR, AMIGO2, CDH3, VAV3, IP6K2, LGALS8, RDH10, CP, IRF1, PAM, RPS29, FGL1, CDH26, KRT20, PLA2G2F, PARVG, RP1-130H16.18, DUSP16, IL1RN, CCDC28A, PUDP, P4HA1, CCNG2,
MAN1A1, PCED1B, CLU, OCLN, ENC1, MATN2, PLD1, ACKR3, GRIK1, IRF6, INHBB, TSPAN8, EBF2, DNAAF11, GRB10, PPP1R3B, FFAR2, RPL3P4, NPC2, GPNMB, FABP6, MRPS6, GGTLC3, ABCG1, PTPRB,
ISCU, CGN, FAM177B, NAPEPLD, EFHB, ENPP5, KLHL24, JAKMIP1, SLCO5A1, KALRN, SALL4, STAC, ALB, RP11-1023L17.1, COLEC12, EIF3F, DTNA, MANBA, CD24, PRPF3, DUSP5, CDK8, LINC03041, HNRNPC, INSIG2

Down-regulated or lower (250):
AADAT, ABHD2, ACE2, ADAM7, ADH1C, AFF3, AL589743.1, ALDH1A3, ANKH, ANO8, AR, ARHGEF26, ARNT, ATP8B2, AZGP1, AZGP1P1, BBS5, C1orf116, C6orf132, CBX6, CCDC141, CDC42EP3, CDC6, CDCA4, CDK2,
CDKN2C, CDYL2, CENPA, CENPO, CHRNA2, CLSPN, CNGB3, CORO2A, CRKL, CTD-2192J16.17, CYP11A1, DCAF16, DCLRE1B, DEGS1, DENND6A, DHCR24, DONSON, DSC1, DSEL, DSG2, DUXAP9, EDA, EEF1A1P5, EEF2K, EFCAB12,
EIF4EBP2, ELOVL5, ELOVL7, EMC3-AS1, EMP2, ENDOD1, EP400P1, EPHA6, ERH, ERLIN1, F2RL1, F5, FAM174B, FAM231D, FAM86B3P, FAR2P1, FAR2P2, FAR2P4, FBXO21, FBXO38, FHDC1, FKBP5, GABRB3, GABRE, GFM1,
GHR, GNB4, GPR158, GPRIN1, GREB1, GRID2IP, GRIN3A, GSTCD, HASPIN, HERC3, HIPK3, HMGN4, HMMR, HOMER2, HPGD, IGF1R, IRS1, JADE2, JOSD1, KCND2, KCNMA1, KCNN2, KIAA0040, KIF20A, KLF5,
KLHL20, KLK2, KLK3, KLK4, KLKP1, KRT14, LAMA1, LAT2, LNPEP, LPAR3, LRIG1, LRP8, LRRC37A9P, MAFB, MAK, MAOA, MBOAT2, MBP, MCCC2, MCM4, MFAP3, MNMIP1, MPHOSPH9, MSI1, MTHFD2,
MTPN, MYCBP2, MYH15, MYO1B, NBEAP1, NBPF19, NKX3-1, NNMT, NOL9, NR2C2, NRARP, NT5DC3, OACYLP, ORC1, OTULINL, PAK1IP1, PASK, PCNX2, PDE12, PDE9A, PEG3, PER1, PEX10, PGD, PHF2P2,
PHF7, PKDREJ, PKP1, PLA2G5, PMEPA1, PNMA1, PNMA2, POP1, POTEI, PPFIBP2, PPP4R1L, PRAG1, PRIM2, PTCH1, PTPRJ, RAB27A, RAB3B, RAMACL, RAPGEF2, RASSF3, RBM12, RHOU, RIPOR2, RNF41, RP11-22B23.1,
RP11-326A19.5, RP11-504P24.3, RP11-864I4.1, RP4-669L17.8, RPS6KA2, RRM2, RRN3P1, RTEL1-TNFRSF6B, SACK1D, SAMD4B, SEC14L2, SH2B3, SIPA1L2, SLC16A14, SLC38A4, SLC39A10, SLC41A1, SLC45A3, SNAI2, SNU13, SORD, SPIN1, SPSB1, SRXN1, ST6GALNAC1,
STK39, STRIP2, STYXL2, TAOK3, TBX15, TENM1, TENT4A, TFF1, TGFBRAP1, THBS1, THRB, TICRR, TMCC3, TMEM121B, TMEM230, TMEM41B, TMEM79, TMPRSS2, TMTC2, TMX3, TPM4, TRAF3, TRGC1, TRGC2, TRIM36,
TRIM49D1, TRIM49D2, TRIM61, TRIM66, TRPM8, TSLIG3A, TTF2, TUBA3D, TUFMP1, TYMS, UAP1, UBE2E3, UGT2B17, UHRF1, ULK3, UNG, URB1, WNT7B, ZBTB10, ZBTB16, ZMIZ1, ZNF385B, ZNF551, ZNF587B, ZNF812P

Set: Loop 6-Phosphogluoconate Dehydrogenase 6Pgd GSE152254 2
Study: GSE152254
